CRCGN017_MCF10A.WT.HP_24H:P19
Homo sapiens, Harmonizome dataset Carcinogenome Chemical Perturbation Carcinogenicity Signatures

n-(2-bromo-2-ethylbutanoyl)urea 99.21 um perturbation at 24 h in MCF10A.WT.HP (Carcinogenome)

Set type: small molecule perturbation
Association: gene-small molecule perturbation associations by differential expression of gene following small molecule perturbation
Measurement: gene expression by L1000 assay

Increased expression (654):
ADGRE5, DYRK3, IKBKE, SLC35F5, FBXO11, CD96, SLC25A13, ART3, UGT2B10, S100G, CYP2R1, MELTF, TIMM17B, SOX30, RBMXL2, FAM204A, LMO7, ABCD2, CBX8, HTN1, MYLK3, TRPC1, ACSL6, GPR85, PAPOLG,
GNRH1, LGALS3BP, HTN3, IFNA6, HSD3B1, ZNF492, SMR3B, RANBP17, ADGRE2, PEX13, LDHAL6B, MTTP, PLEKHS1, TNFRSF25, SPTA1, TDRD1, KCNV2, QSER1, MTRF1L, ZNF460, MBNL3, WNT1, TRAPPC6A, TRIM58, CFAP46,
OLR1, ACADSB, LPAR4, ABCG2, HTR2B, TRPC5, ACOT2, PAF1, CTAGE1, SLC25A16, ACOXL, TBXAS1, KLHDC8A, GYPE, CADM1, TOPORS, ABCB6, SLC5A12, PPP4R4, KCNJ13, CEP97, FN3K, TRAT1, TEF, PLPP2,
ATP1B4, MSTN, PTGER2, PDE11A, VHL, ITGB1BP2, LGALS14, SPATA31C1, OR2J3, ITGB8, FAM13C, SLC25A31, PHAF1, ALLC, LRCH1, MMP25, NABP1, LY6E, KNL1, AKR1D1, NDST3, LGSN, MCF2L2, CETP, ATXN7L1,
MYH13, OR2W1, THAP1, DENND1C, DGKE, PPEF2, NTHL1, LCT, CYP3A43, RCAN3, ROS1, PCTP, PPP1R3A, CLCN5, CD5L, SPRYD7, DAPP1, ADARB2, PGR, CT55, SPICE1, ZBTB33, IL2RG, L2HGDH, RCBTB2,
OR10C1, RHD, PCDHGA8, CD226, CRYBA1, SMR3A, TEX12, CFAP68, SMAD3, ZSCAN5A, SPATA17, ASB9, GRTP1, SEC22A, CMKLR2, ADGB, GCM2, SUV39H2, PARD6B, PPP4R3B, ELAVL2, FOXL2, RNF32, PPIAL4H, TAAR2,
LPAR6, TIGD6, GPR25, PHF14, RFX4, CHRNB3, NDUFAF7, GP6, PLSCR2, DRD3, PDE6C, GLRA3, SPATA6L, IL1RAP, FBXO24, FOXD2, TCP10L, TMOD2, VPS50, TRIM49B, MORC1, CCDC70, PHKG2, ZNF157, TEX15,
SCIN, INVS, MTUS2, USP2, GPR6, HCRT, DDX4, IMPG1, ADAMTS20, ANKRD7, OR12D2, EPB42, ZNF780B, HID1, YOD1, CPLANE1, SEMG2, PURG, BRDT, PCDHB8, FOXI1, DNASE2B, ZXDC, SCN7A, TAF7L,
TCEANC2, PLA2R1, CCDC144A, DSTYK, GNAT3, ATXN3L, MTMR7, ZNF214, OR2B2, BTBD7, MROH9, DIAPH3, GABRA6, GOLGA6B, KIAA1549L, NOX3, RFPL1, RYR2, ZNF813, HOXC11, IFNA5, FOXL1, CRISP2, HSD17B1, GJA9,
UTF1, MTRF1, OR2F2, THOC5, ASCL2, ZIC4, ZNF674, FLT3LG, CHRNA9, FBXO22, GP5, NPBWR2, DAZL, FBLN5, TRPC3, PPARGC1B, MAGEA8, VRK3, HOXD10, FLVCR2, SHH, TAS2R4, UBQLN3, ZNF234, RAD51B,
TLL1, RPGR, TSBP1, RAVER2, LAIR2, GLRA1, OPRM1, AGBL3, PREX2, AGTR2, TAS2R7, IFNA2, OR2J2, LGALS13, ZMYM1, VAX2, SCN11A, GRIN2D, CD28, SPACA1, ZFX, MAP3K8, GYPC, VPS13C, ROPN1B,
HRH4, TRIM56, MBTD1, H4C7, CCDC30, HES2, PBOV1, ZNF334, RALA, TAS2R8, LAMC3, BLZF1, ZBTB7C, GCM1, CFAP43, USH2A, NUAK2, FOXD3, HCRTR1, GTPBP10, KCND2, NPY2R, PCDHA2, FLT4, LPA,
SIRT4, MAGEB4, ZNF132, SPATA7, SLC30A1, ZNF80, CR1, G6PC1, GABRR1, SNTG2, AMELY, LBX1, ZXDA, OR7A5, PDPN, SPTLC3, ICAM4, PLAAT1, TBC1D22B, EEA1, PAH, OR3A2, NPHP1, SLC25A30, PDE12,
ZNF571, MAGEB3, OPRPN, PRH1-TAS2R14, TRMT9B, TIMM50, MINAR1, MGAT4C, COQ8B, ADAM18, NHLH2, IFITM1, FOXE3, TAS2R16, PRR15L, ITGA9, ELOA2, RERGL, EPB41, KLF1, LILRA1, NEUROD6, ATG4A, HTR1E, PLSCR3,
ZNF81, OGDH, PDLIM3, PACC1, PSG2, PKD2L2, GLP2R, CFHR3, OLAH, MPL, RGS18, EDDM3A, RYR3, TRPM1, IL33, DNAJC22, SKA1, TNP2, GPR68, FAT2, NAALAD2, FXN, GREB1L, ZNF391, GPR65,
AP4E1, PCDHGA1, KCNJ14, CCDC57, XPA, RNF17, PLA2G2F, ZNF471, NRDE2, NFE2, TFAP2C, TREM1, PODNL1, ZNF585B, CCDC82, PINLYP, COL19A1, SLCO5A1, NRG2, LHCGR, FOXN2, CD7, UBASH3A, GYPB, BTG4,
RFX3, CRB1, MAGEC3, HOXA2, RIPPLY3, CYLC2, PPP1R17, RAD21L1, TLR6, AIG1, ZNF749, VEZT, KLK15, NSUN7, MLNR, PIWIL1, SEMA3D, OR52A1, ZNF208, NPVF, HOXB8, NPAP1, DPPA4, XCR1, CNTN5,
IFNA8, PRDM13, ZNF23, HSF2BP, CENPI, SOX14, LGALS12, SLC13A1, ZMYM5, EFCC1, PCDH11X, CDY1, SPO11, CABP5, GALR1, NRIP2, SSTR1, GK2, LIFR, GUCY2C, ZNF223, JUP, RXFP3, FGF8, ZNF112,
DBF4B, SFT2D2, AKAP5, BMP15, ADAM2, HOXD12, ANP32D, JAKMIP2, ABL2, LRTM1, ZBBX, ZXDB, CDH20, ELAC1, INSL3, NKX2-1, MSR1, SLC5A4, ATP11A, SYNPO2, CASS4, CD3E, TAS2R10, IFI27, SPATA1,
RRH, CBLN1, HCK, NMBR, GFM1, OR2B6, OR3A1, TAF13, R3HCC1L, ITPKC, CRTAM, PECR, VPS13A, TNIP3, CHRNB4, CYSLTR1, CDADC1, GNG13, VENTX, HYAL4, SLC6A5, USP27X, LCOR, ZNF407, APOF,
SLC8A1, CDKAL1, CHRNA6, LRIT1, THAP3, GSC2, HS3ST3B1, TMEM156, WBP4, ADCY10, CCDC198, DPYD, CCDC181, ZNF548, TTBK2, CRISP1, MICB, DCC, MYT1L, PDE4D, TSSK2, KIAA0408, FAM135A, IFNA16, TRIM10,
CDH19, MILR1, RPE65, IRGC, CFAP73, EXOC6B, KIF24, TAAR5, AFF4, FPGT-TNNI3K, DPF3, TLR5, RABIF, PCDHA9, KCNG2, SLC16A8, PSORS1C1, GUCY1A2, KLHL35, HOXA1, IL1RAPL2, XYLB, PSG3, NUDT15, ADAMTS9,
LGMN, GRK4, ZNF440, PIGA, CBX2, PTTG2, PAPOLB, DNAJC28, FSHR, STON1-GTF2A1L, IFT74, CD101, FGF12, MEP1A, NEUROG2, HYDIN, NR6A1, TUBAL3, ZNF550, CRYBA4, CNTNAP3B, XPNPEP2, DRC8, DGKH, WDHD1,
MREG, CD33, H2BC11, AMMECR1, GJD3, TAF5L, AMELX, ADAM7, SCARF1, ZCCHC10, ABCC2, CA8, ZNF493, DIS3, DRD1, FHL5, NUDT13, MCPH1, OR1D4, HMHB1, QPCTL, ITIH2, CEP41, SMIM8, KRT37,
BTC, OLFM1, CYLC1, CA3, TBR1, TRIM66, RIBC2, CD247, WT1, B3GALT1, TTC22, SLC2A5, PRDM9, F13B, ZNF225, NAALADL1, THPO, CRABP1, DDI2, TXK, MTNR1A, CCDC121, GABRA5, PCDHB6, SCN10A,
KERA, GSG1, GIMAP6, AQP5, OCM2, KLF8, PLCH1, LMBR1L, GNRHR, LRRC3, CCDC33, USP53, ADRA1D, KCND1, TAS2R9, CEP135, SPAM1, MSH4, ASCL3, CINP, POU3F4, SLITRK5, SCAI, KCNK13, GRIN2C,
CASP7, SLITRK3, LOC105379278, IFNA1

Decreased expression (76):
ENOPH1, BASP1, TLCD3A, XPNPEP1, CHERP, RPS5, CDKN2A, LILRA4, COPS4, INTS12, RAB3A, SEC31A, FIP1L1, GATB, SEC24B, SETBP1, ANKMY2, KRI1, ABCF3, USP21, TYK2, DENND4B, SLBP, AGPAT5, RPL38,
SFMBT1, TXNDC5, PCNP, GIT1, RPL29, SH3BP4, MSMO1, RIPOR1, TAC4, NELFA, SUZ12, TBC1D9, RPL19, SNRPD3, RPL4, HNRNPD, GRPEL1, ADAMTS1, G0S2, SMAP1, TBC1D16, RPS29, CCNG2, CTSZ, CBX6,
RPS12, KRT14, PAAF1, LMTK1, PLBD1, LSG1, AATF, RPL34, DEF8, HIF1A, MAP2K1, NELL1, SNRNP27, EMC8, CCP110, HSPA1A, RRAGA, GOLM1, HNRNPDL, EIF3L, RAP1GDS1, EXOSC9, STEAP1, RPL36A, RPS7,
UBA6
